# Crizotinib (hydrochloride)_PANC-1

Organism: Homo sapiens
Source: Harmonizome dataset Tahoe Therapeutics Tahoe 100M Perturbation Atlas
Set type: drug perturbation
Association: gene-drug perturbation associations by differential expression of gene following drug perturbation
Measurement: gene expression by RNA-seq

Crizotinib (hydrochloride) perturbation in PANC-1 cell line (Tahoe Therapeutics)

Increased expression (100):
AKAP12, VIM, PABPC1, SUPT5H, ERRFI1, RPS16, MYH9, FBL, ARRDC3, WWTR1, ACTN4, TXNRD1, NPM1, PAF1, PLOD2, SFTPA2, APLP2, HNRNPA1, EEF2, TBC1D8, TMEM41B, SCD, FTH1, CRIM1, ITPRID2,
SMAD3, GCNT2, OGA, RPL7, GPRC5A, STAT3, DGKD, EEF1G, YBX1, KTN1, EIF4B, CANX, ICAM1, PPP1R15A, TNIP1, PLEC, RPL4, NFE2L1, HYOU1, UBC, HSP90AB1, SEPTIN9, KMT2A, PLEKHG2, SQSTM1,
L1CAM, SEMA4B, RPS4X, ZNF146, FDPS, MTHFD2, DSTN, PCBP2, APP, SERINC1, FOSL1, ADAM17, TPD52, ANXA2, S100A6, ATF4, EHBP1L1, EIF1, RPL3, IPO7, NCOR2, CASC3, DDIT4, ARHGEF12, PHF3,
MATR3, TCEA1, P4HB, RB1CC1, SOD2, SREBF2, ANGPTL4, SQLE, KLHL24, GPBP1L1, HMGCS1, IRAK2, OS9, AXL, CYP51A1, BHLHE40, NFE2L2, DDX6, SET, SRRM2, NAMPT, NUP58, CNBP, SPTBN1, CIB1

Decreased expression (100):
KCNMA1, VCL, TRIO, PTMA, THSD4, SLC35F3, TMSB10, DST, AHNAK, KCNQ5, PTK2, HMGA2, IMMP2L, TM4SF1, ACTG1, FNDC3B, EGR1, RPL35A, NAV2, EXT1, NF1, TNS3, HSP90AA1, HSPG2, MT2A,
ATG7, AP2B1, SDK1, RNF220, ASAP1, DIAPH2, MACF1, TANC2, LPP, CARD18, EXOC4, ZNF780B, AGAP1, EIF4G2, RPS24, EHBP1, RAD51B, ZCCHC7, HIVEP3, FAF1, TPT1, SBF2, CTSD, ZSWIM6, TCF12,
NUP98, EIF4G3, ITGA2, RIGI, IGF2BP2, CD44, THOC2, ARID1B, PHF14, GNB1, DOCK1, RASAL2, SUPT3H, NUCKS1, RABGAP1L, MYO1E, AP3B1, MSRB3, MTHFD1L, ZNF407, HMGB1, MYO10, ZFAND3, RAP1B, EEPD1,
UBAP2, NHSL1, WSB1, VPS13B, TTC28, INTS6, AKAP13, RPLP2, HNRNPA2B1, TPM1, RAB7A, SAMD4A, FUS, ASCC3, ANKRD11, TAS2R14, ASNS, FMNL2, ZC3H12B, ARB2A, PTPN14, COMMD10, CDK6, VTI1A, UBE2E2
